fendiline-7188
Homo sapiens, Harmonizome dataset CMAP Signatures of Differentially Expressed Genes for Small Molecules

Set type: small molecule perturbation
Association: gene-small molecule associations by differential expression of gene following small molecule perturbation
Measurement: gene expression by microarray

Increased expression (100):
- AK2 (adenylate kinase 2)
- ARNT (aryl hydrocarbon receptor nuclear translocator)
- ATF3 (activating transcription factor 3)
- BHLHE40 (basic helix-loop-helix family member e40)
- BRF2 (BRF2 general transcription factor IIIB subunit)
- CASP3 (caspase 3)
- CCNG2 (cyclin G2)
- CD44 (CD44 molecule (IN blood group))
- CD55 (CD55 molecule (Cromer blood group))
- CEBPB (CCAAT enhancer binding protein beta)
- CHAC1 (ChaC glutathione specific gamma-glutamylcyclotransferase 1)
- CLCN6 (Cl-/H+ antiporter 6)
- DCTN1 (dynactin subunit 1)
- DDIT3 (DNA damage inducible transcript 3)
- DDIT4 (DNA damage inducible transcript 4)
- DHRS2 (dehydrogenase/reductase 2)
- DNAJB9 (DnaJ heat shock protein family (Hsp40) member B9)
- DUSP1 (dual specificity phosphatase 1)
- DUSP10 (dual specificity phosphatase 10)
- DUSP4 (dual specificity phosphatase 4)
- EGR1 (early growth response 1)
- EGR3 (early growth response 3)
- EIF2AK3 (eukaryotic translation initiation factor 2 alpha kinase 3)
- ELL2 (elongation factor for RNA polymerase II 2)
- ETS2 (ETS proto-oncogene 2, transcription factor)
- FEZ1 (fasciculation and elongation protein zeta 1)
- FOS (Fos proto-oncogene, AP-1 transcription factor subunit)
- GADD45A (growth arrest and DNA damage inducible alpha)
- GADD45B (growth arrest and DNA damage inducible beta)
- GEM (GTP binding protein overexpressed in skeletal muscle)
- H2AC6 (H2A clustered histone 6)
- H2BC11 (H2B clustered histone 11)
- H2BC17 (H2B clustered histone 17)
- H2BC4 (H2B clustered histone 4)
- H3C2 (H3 clustered histone 2)
- H4C8 (H4 clustered histone 8)
- HERPUD1 (homocysteine inducible ER protein with ubiquitin like domain 1)
- HMGCS1 (3-hydroxy-3-methylglutaryl-CoA synthase 1)
- HMOX1 (heme oxygenase 1)
- HRK (harakiri, BCL2 interacting protein)
- HSPA13 (heat shock protein family A (Hsp70) member 13)
- IER2 (immediate early response 2)
- IFI6 (interferon alpha inducible protein 6)
- IFIH1 (interferon induced with helicase C domain 1)
- IFIT1 (interferon induced protein with tetratricopeptide repeats 1)
- IFIT2 (interferon induced protein with tetratricopeptide repeats 2)
- INHBE (inhibin subunit beta E)
- INSIG1 (insulin induced gene 1)
- IRF9 (interferon regulatory factor 9)
- ISG20 (interferon stimulated exonuclease gene 20)
- JUN (Jun proto-oncogene, AP-1 transcription factor subunit)
- KLF10 (KLF transcription factor 10)
- KLF2 (KLF transcription factor 2)
- KLF6 (KLF transcription factor 6)
- KLHL24 (kelch like family member 24)
- LARP6 (La ribonucleoprotein 6, translational regulator)
- LPIN1 (lipin 1)
- MAFF (MAF bZIP transcription factor F)
- MARS1 (methionyl-tRNA synthetase 1)
- MIR22HG (MIR22 host gene)
- MT1E (metallothionein 1E)
- MT1F (metallothionein 1F)
- MT1G (metallothionein 1G)
- MT1H (metallothionein 1H)
- MT1HL1 (metallothionein 1H like 1)
- MT1X (metallothionein 1X)
- MT2A (metallothionein 2A)
- MVD (mevalonate diphosphate decarboxylase)
- NBR1 (NBR1 autophagy cargo receptor)
- NEAT1 (nuclear paraspeckle assembly transcript 1)
- NFIL3 (nuclear factor, interleukin 3 regulated)
- NR4A2 (nuclear receptor subfamily 4 group A member 2)
- NUPR1 (nuclear protein 1, transcriptional regulator)
- OASL (2'-5'-oligoadenylate synthetase like)
- PHLDA1 (pleckstrin homology like domain family A member 1)
- PIBF1 (progesterone immunomodulatory binding factor 1)
- PMAIP1 (phorbol-12-myristate-13-acetate-induced protein 1)
- PPP1R15A (protein phosphatase 1 regulatory subunit 15A)
- PPP4R3A (protein phosphatase 4 regulatory subunit 3A)
- RASSF1 (Ras association domain family member 1)
- RCAN1 (regulator of calcineurin 1)
- RGS2 (regulator of G protein signaling 2)
- RIGI (RNA sensor RIG-I)
- SEMA3B (semaphorin 3B)
- SLC2A6 (solute carrier family 2 member 6)
- SLC30A1 (solute carrier family 30 member 1)
- SLC7A11 (solute carrier family 7 member 11)
- SPTAN1 (spectrin alpha, non-erythrocytic 1)
- STYK1 (STY kinase 1)
- TGIF1 (TGFB induced factor homeobox 1)
- TNFAIP3 (TNF alpha induced protein 3)
- TNFRSF10B (TNF receptor superfamily member 10b)
- TRIB1 (tribbles pseudokinase 1)
- TRIB3 (tribbles pseudokinase 3)
- TSC22D3 (TSC22 domain family member 3)
- VEGFA (vascular endothelial growth factor A)
- WIPI1 (WD repeat domain, phosphoinositide interacting 1)
- ZBTB10 (zinc finger and BTB domain containing 10)
- ZC3HAV1 (zinc finger CCCH-type containing, antiviral 1)
- ZNF165 (zinc finger protein 165)

Decreased expression (98):
ABCC4, ABHD10, ACTR5, AKR1C3, ARRB2, ATAD5, B3GNT1, BAHD1, BAP1, BCORL1, C14orf132, CA2, CASKIN2, CBR4, CCS, CDR2L, CHMP6, CIAO3, CNGB3, DCLRE1A, DEAF1, DSPP, DTL, EPB41L5, EPN3,
FAM114A2, FAM30A, FBXL14, FBXW7, FOXRED2, FUZ, FYCO1, GAB2, GCHFR, GLI3, HLA-DRB1, HOXC11, HSD17B1, HSPA2, IPO8, KAT2A, KCNF1, KLHL26, KREMEN2, LRP3, LRRC20, LYPLA2P1, MAP6D1, MAST3, MED15,
MINDY1, MMP9, NCAM2, NES, OLFML3, ORAI3, PAQR3, PARP16, PECR, PGGT1B, POP1, PPT2, PRKCD, PYCR3, RAB23, RAC3, RBL1, RHPN1-AS1, RIBC2, RIC8B, RTL10, SACS, SCN1B, SH2D4A, SLC12A8,
SLC25A15, SLC35C1, SLC68A1, SMPD2, SOBP, STK16, TGFBRAP1, THOP1, TM7SF3, TNS2, TRAPPC14, TRIM66, TRMT2A, TRPV1, USB1, VPS33A, WDCP, XYLT2, ZBED1, ZNF480, ZNF574, ZNF586, ZNF692
